Set: MRPL47
Organism: Homo sapiens
Source: Harmonizome dataset CM4AI KOLF21J CRISPRi Gene Perturbation Atlas
Set type: gene perturbation
Association: gene-gene perturbation associations by differential expression of gene A following perturbation of gene B
Measurement: gene expression by RNA-seq
mitochondrial ribosomal protein L47. Mammalian mitochondrial ribosomal proteins are encoded by nuclear genes and help in protein synthesis within the mitochondrion. Mitochondrial ribosomes (mitoribosomes) consist of a small 28S subunit and a large 39S subunit. They have an estimated 75% protein to rRNA composition compared to prokaryotic ribosomes, where this ratio is reversed. Another difference between mammalian mitoribosomes and prokaryotic ribosomes is that the latter contain a 5S rRNA. Among different species, the proteins comprising the mitoribosome differ greatly in sequence, and sometimes in biochemical properties, which prevents easy recognition by sequence homology. This gene encodes a 39S subunit protein. This gene is immediately adjacent to the gene for BAF complex 53 kDa subunit protein a (BAF53a), in a tail-to-tail orientation. Two transcript variants encoding different protein isoforms have been identified. [provided by RefSeq, Jul 2008] (NCBI Entrez Gene Database, 57129)

Increased expression (310):
STKLD1, OR10A2, ADTRP, CSH1, CCL5, LRRC56, PAX9, RPLP0, OLIG2, CEP295NL, LILRB3, CIITA, CC2D2B, TAL2, KCNRG, STRIP2, RASA4B, CD274, RENBP, SLC6A7, SLC6A3, CHRNG, SLC46A1, SLC46A2, BSND,
OR52A5, TMEM176A, PGAM2, SSTR1, UNC13C, NOD2, FHL5, POSTN, GPAT2, GAD2, STAP1, CLCF1, IL23R, PODN, SOST, RBP4, NFE2, PSD2, MRGPRX3, MAGEC3, IL17D, POLL, EVPL, NBEAL1, PCDH8,
EDDM3A, KHDC3L, OCM2, CX3CR1, TCP11, RUVBL2, TMEM121, MUC22, TAS2R19, ASGR1, TMC2, BEGAIN, NMUR2, CEACAM21, LRTM3, ODAD1, FYB1, CD2AP, UNC93A, MCHR1, ST6GALNAC2, SCEL, LPIN3, ANO3, ABCC12,
ACSL5, RPS2, ASB4, SRPK3, SLURP2, PLPP4, SPMAP2L, DRC5, C3orf85, C1orf232, ZNF593OS, SPAAR, LHFPL7, EZHIP, ARMH2, CFAP299, STPG3, CATSPERZ, TMEM273, TERB1, GATA2, SLC22A8, PTGDR2, PANX2, IRF5,
ARL5C, RPS16, RPS12, KLHL33, OAS3, CDX1, PCDHA8, PCDHA2, RAET1E, PIGZ, SIX3, TNFRSF17, FCGR2A, LTV1, IL16, PGLYRP2, TACR2, CELA2A, MS4A13, OAT, KLRF1, AWAT1, RPL11, ZNF575, S1PR1,
SCRT2, ULBP1, SIX6, FRMPD2, EFCAB9, TRIM55, POU2AF1, TBXA2R, RPS20, LMOD2, ALOXE3, KCNN4, SEC14L3, TEKT5, TEKT2, PPP1R14C, ZCCHC18, P2RX3, COL6A5, CDH19, HTR1E, TNR, BTNL3, C11orf91, NOX3,
ADAMDEC1, CDHR5, C2orf66, TBC1D10C, PRM1, RPL8, F2RL3, FAM177B, AKNAD1, NPHS2, SVOP, UTS2B, CHIT1, GPR150, GPR149, PLA2G2C, KCNA4, OTP, PPP1R27, LRRN4, SORBS2, SMPD3, LIF, PSMB6, SLC36A2,
PDK4, SIDT1, FAIM2, KLHL10, MAP7, ITGA11, ITGB3, ARL13A, COL9A2, PDCD1LG2, XIRP2, DLX2, DLX5, CTSF, PRTN3, DAPL1, MOS, GPHA2, ART1, PPP2R1B, GFI1B, FGF17, FGF16, CCL27, MT1A,
RERGL, APOL3, NOG, SLC13A5, FNDC9, BDH2, MAGEB17, ONECUT3, ECE2, TTBK1, ITGAL, ABCA13, MBOAT4, VAX2, PCDHGB7, UQCR11, LRTM2, TBC1D26, CST9, ADRA1B, ADRA1A, ERICH3, TEX36, CSTA, C10orf90,
EBLN1, CNPPD1, TRPM8, SLC9C2, DOCK2, ODF2L, GBX2, DCLK3, FOSB, SYNPO2L, C2orf72, ZNF843, PXDC1, GARIN1B, AAAS, PLIN1, WDR89, ATOSB, RPS10, COX7A2L, TMEM223, UNC79, PRPF40B, NFS1, RPSA,
ADAMTSL1, NAB1, ZBTB24, RPL3, BIRC6, SEC24C, DTNBP1, MCTS1, HADH, RXYLT1, AOX1, ZMYM3, SCN1A, FBXO24, TPT1, RPL27, RPL12, TMEM64, LRRC37A3, MRPL12, FKTN, TIMP3, DPY30, SMS, PTEN,
RPL27A, DNTTIP2, EFNA5, NDRG2, IER3IP1, SYT3, BAZ2A, ADA, ATP6V0D1, GRM4, TMEFF2, CHCHD2, NDUFAF6, NPM1, ZNHIT2, KCNK12, IFITM2, EFCAB7, ALDH4A1, GLRX2, SCAF4, YPEL2, PARD6B, PLAAT3, ZNF398,
SLF2, GGACT, CST6, SLC16A8, CLEC11A, TIMM23B, SCN8A, CFAP92, DARS2, LPXN

Decreased expression (134):
HAS1, EBI3, RHOB, FGD3, EFEMP2, SLC2A4RG, NDRG1, TLR7, TBX6, CACNA2D4, LIMK1, BCAS1, ZNF460, DDTL, ARMC12, FZD6, KCNC2, ADAMTS3, CELF1, GADL1, GNAT2, TLK1, VPS8, FAM86B2, S100A2,
LRRC61, EPHX4, TMEM100, ITGB1BP2, LOC105378220, ATP8A1, PRDM2, UPB1, NWD2, GPA33, PRDM7, MRPL47, MASP2, CSTPP1, ALKBH8, THBD, NTMT2, KBTBD2, SMIM10, SPDYE21, TRAIP, AKR7A2, PXYLP1, CALY, CFAP126,
GPR146, THSD8, PLA2G5, VMA22, H2AC21, DNAJB13, KCNK9, KRTAP5-11, FMO4, MR1, OR2T8, TRAPPC11, CDT1, BTNL8, AHCTF1, TMEM61, BNC1, EBP, PRC1, H4C16, OAF, SEMA4F, RIC3, KCNN3, KANK1,
IBA57, BRF1, DCTN4, CNGA1, PLPP2, RAP2A, PRUNE1, C6orf47, ZNF319, JMY, CATSPER4, WDR6, ELOVL2, EIF2S3, ZNF623, REEP4, CAMK2N1, THAP7, STS, LRRC45, TRIAP1, MPHOSPH6, IGLON5, VWA1, ATF7IP,
GDPGP1, IGF2BP1, CPTP, TAMALIN, SLC15A1, PLAGL1, LPCAT3, HCFC1, CD200R1, FRRS1, AP1G2, CHSY1, CXCL6, TOP2A, TENM3, ETFA, PLAT, DERL3, TMSB15C, ITLN2, CPM, RPP38, AGFG2, TSEN34, DICER1,
ARPC1B, PIF1, TSPYL2, CD320, TPRA1, TMEM98, MXD1, RO60, DORIP1
